# SHPRH

Organism: Homo sapiens
Source: CM4AI KOLF21J CRISPRi Gene Perturbation Atlas, Harmonizome

Up-regulated genes (218):
ADAM18, AGR2, ALDH2, APOBEC1, ARHGAP21, ARHGDIB, ASPA, ATP13A4, ATP6V0D2, ATP6V1C2, AZGP1, BARX1, BNC1, C12orf43, C12orf71, C21orf91, C22orf31, C2orf72, C8B, C8orf48, CAMK2A, CARD6, CASP5, CCDC17, CCDC38,
CDH5, CELA3A, CENPL, CENPQ, CEP15, CGB7, CHRDL2, CHRNA6, CHRNG, CIITA, CIMAP1B, CIMIP4, CIMIP6, CLEC18B, CPEB1, CRH, CRX, CRYAA, CSTL1, CTAGE4, CTXN2, CXCR5, CYGB, CYP2D6, CYP4B1,
DEFB108B, DGAT1, DMRTC1B, DSPP, EGR2, EGR4, ELFN2, EMP1, EPCIP, EVI2A, EXOC1L, FAP, FASTKD2, FGF12, FOXC2, FOXQ1, GABRA4, GALNTL5, GARIN1A, GC, GFRAL, GLYAT, GNGT1, GOLGA6B, GPR12,
GPR137B, GPR88, GRAP2, GREM2, GSTT4, H1-5, H2AC19, H2BW2, H3-5, H4C15, HBA1, HCFC1, HHATL, HSD11B1, IFIT1B, IFNE, IGFL2, IL25, IL31RA, IL40, INSIG2, IRGM, JSRP1, KCNK9, KLRF1,
KY, LACTB2, LIPC, LIPJ, LORICRIN, LPAR5, LRIT3, LYL1, MAB21L1, MANSC4, MEAF6, MEIKIN, MIF, MS4A7, MSMP, MST1, MYL3, MYMK, MZB1, NDST4, NLRP5, NUDT6, NXPE2, OLFML1, OR14A2,
OR2A5, OR2AJ1, OR52K2, OR56A3, OR6B1, OXT, PAGE4, PANO1, PCARE, PCDHA7, PCDHB16, PCDHGA6, PCDHGB4, PDK4, PDLIM1, PGLYRP2, PITX2, PITX3, PLAAT2, PPP1R35, PRAF2, PRICKLE4, PTH, QRFP, QRICH2,
RAB6C, RBBP8NL, RBMXL3, RD3, RETNLB, RFPL2, RGPD3, RIPK3, ROGDI, RPP25, RPS24, RPUSD2, S100G, SCN3A, SCRT1, SEC14L3, SERPINB2, SGK1, SIAH3, SIDT1, SIGLECL1, SIM1, SLAMF6, SLC13A2, SLC17A8,
SLC22A8, SLC28A1, SLC6A13, SNX32, SPATA31H1, SPMIP3, SPRR1B, SPRR2A, SRPK3, SSTR1, ST18, SULT2A1, TASL, TATDN1, TCIM, TEX36, TGM4, TIMD4, TMCO2, TMCO5A, TMEM156, TMEM229A, TMIGD3, TMPPE, TPPP3,
TRIM21, TSSK4, TTC39B, TUBB1, TVP23C, UBA7, UBE2N, UBXN10, UPK3A, VWC2L, WDR86, WNT11, WNT8B, YDJC, ZACN, ZMYND10, ZNF555, ZNF71
